Organism: Homo sapiens
Source: Enrichr library LINCS L1000 Chem Pert
Set type: genes differentially expressed after treatment with a drug or compound
Resource: https://clue.io/

Up-regulated or higher (24):
CKB SULF1 SFRP4 MTSS1 OLFML2B CD24 LAPTM4B PDGFRA GJA1 CPA3 COL10A1 SLC2A5 COL3A1 ASPN IFITM2 PTP4A3 SIRT3 F13A1 SCGB2A1 MAP2K6 MEF2C IFITM1 DDAH1 HOXA10

Down-regulated or lower (48):
FOSL1, SMURF2, MAGEA6, AKAP12, KRT14, SERPINB2, DUSP6, GATA3, TMEM176B, ZNF185, FSD1, RNH1, LGALS1, ALDH1A3, IFI27, KIF5C, KLF4, ANO1, NQO1, AGR2, MYRF, PRKCH, ADRB2, STX1A, EDN3,
JUN, SLC35F2, TRDV3, LYZ, TRBC1, CXCL8, COL13A1, PLAT, KLK11, TRD, SFRP1, MLLT11, TFAP2B, AZGP1, CAPN6, KCNN4, MAL, MYC, SOX9, PMP22, PRSS3, DHRS2, BEX1

Gene set: LJP006 MDAMB231 3H-sorafenib-1.11
